Organism: Homo sapiens
Source: Enrichr library HDSigDB Human 2021
Set type: gene signatures collected for Huntington's disease research
Resource: https://www.hdinhd.org/

Genes (420):
CALM2, PAIP1, RNF41, ACVR1C, S100A6, TGM2, CCL23, HYOU1, CEMIP, IVD, SRC, TMEM87A, NEK2, LGR5, DTX1, PER2, RAB31, SPIRE1, BLOC1S6, EXOSC1, VWA7, CTDSPL2, ST14, PNMA2, GBP2,
ABLIM3, STAP2, ABLIM1, ARHGEF33, ALDH7A1, IRF3, GCNT1, TP53BP1, ARF5, SNURF, CHIC1, EPB41L1, NOL4L, PDGFD, AP4M1, XPO7, PDIA6, PI4K2A, CIDEA, PRUNE2, AP2A1, CNTN4, ESD, MAP1A, CBFA2T3,
MYT1L, ACTL6B, KLK6, RIOK3, POFUT3, PTTG2, NXPE4, CISD2, PLEKHG4, LGI3, LEMD1, KCNK3, CHL1, GOLGA7B, ZNF45, MED13L, TUBGCP5, ETV5, KCNAB2, LAMC2, NXN, NCOR2, JMJD7-PLA2G4B, TAGLN, PKIG,
OPALIN, CDON, NADSYN1, BCL2, MID2, CNBD2, HSPA1B, MED29, GAS5, ZNF235, IGSF9B, PXDN, TMEM47, GREB1, SHOC2, MANBA, FAM107B, SLIT3, RASSF2, ZBTB16, RGS7BP, GBP1, DNMT3A, PCDHB4, SDC4,
GZMM, NUP62, SYT4, NPY, RNF122, SGMS1-AS1, THYN1, DMPK, GSG1L, CAMK4, RSPH10B, CCDC88C, SYTL2, ABHD17B, RPS25, PACSIN2, RYR3, CSMD3, PRKCD, CEP85, COX7B2, ITCH, SERGEF, LSM11, GOLM2,
MAP2K7, PTTG3P, SUCLG2, KIF5B, MSS51, CABLES1, TNIK, HLA-DRB3, CCNY, KAZALD1, MYZAP, ANKS3, PLPP6, TENM2, KRT24, TMEM245, ZFAND5, DENND6B, SPP1, IFT46, KCNC1, ZNF592, CDC50B, FKBP5, GSTO1,
PLA2G4E, EBF2, HJURP, MPZL2, HAUS2, GHITM, FKRP, KCNB1, SEL1L, ZMYND8, SEMA6D, CEMIP2, TMEM25, GALC, HSP90B2P, THBD, RRM2, SCN2B, TMCO6, HSPA1A, SC5D, TMEM243, RPL13A, PNMA8B, RBM39,
MAPKBP1, FGD4, CNNM1, KBTBD11, DCX, ZNF562, ZNF561, SNX5, EIF5A2, EIF2S2, DIXDC1, SHISA6, SIK3, ADI1, NOC3L, MATN4, RHOV, CCNJL, HLA-DRB1, CCDC63, GSTM1, PCDH1, NOSIP, NORAD, IGFBP6,
PPIP5K1, COL25A1, EPB41L4A, PTAR1, HLA-DRB4, PIK3R1, ANKRD29, TLE1, GCOM1, B2M, BACE1, MIOS, TOP2A, KCNIP2, RPAP1, SIK2, MAGI1, ABHD1, SYNDIG1L, RUNX1T1, SVEP1, EXD1, FSCN1, SORBS1, SAAL1,
MYH7B, CLDN34, JAG1, UBLCP1, MMP24, CEP250, CALM3, SLC20A1, PTS, SDF2L1, MINAR2, CLPTM1, CACNA2D1, SSBP2, TSC22D1, ESCO1, CEP164, TRAPPC6A, ADAMTS18, PRKG1, ZBTB44, GATM, POLR2M, KIF5A, AS3MT,
SCAF1, NUP210, SDK1, TOMM7, TTI2, HMCN1, AFG2B, XDH, LDB3, MTM1, UHMK1, JMJD7, GBP3, IL20RB, DMP1, NECAB1, THG1L, CALD1, ACADL, KCNJ11, GPT2, STK35, NT5C1B-RDH14, SERINC3, RAD23B,
PHF20, KIRREL3, S100A10, TRIP11, FAM107A, GSTM5, RB1, MOSPD3, MBTPS2, PRKD2, BCL2L11, PTTG1, MON2, HOMER2, DAGLB, HLA-DQA2, IGF1R, USP8, PUS7, HLA-DQA1, E2F6, BCAT2, KIAA1217, ISOC1, SFXN2,
UMAD1, PFN1, CCL15, PRMT3, MANF, NAB1, TMEM267, LHFPL3, FAM227B, CLMN, CREG1, SHMT1, POGZ, HSD3B2, DECR1, STXBP2, NT5C1B, FGFR3, NECAB3, FRMD6, YY2, PGLYRP1, ST8SIA3, GSTCD, UBASH3B,
PDK4, SNRPN, FANCF, SPATA6L, KDELR2, NAV2, PI4KA, CTTNBP2, PDIA3, FXYD6P3, TEF, ZFTA, ZNF266, RBM28, DCTN4, BMP1, MTCL2, COL27A1, CLVS1, DACH2, LPCAT1, NOL4, EYA2, RYR2, TMEM63C,
TMEM143, SULT2B1, DSTN, RPS9, HSP90B1, EXTL3, MCM8, ZNF8, SMIM3, TESC, DNAJC3, SYNM, FXYD6, PAN3, PALM2AKAP2, SYT17, ACTR1A, NEFM, SOX11, CTXN3, RSPH10B2, HSD3B1, CFAP300, ZSCAN29, DBNDD2,
PLA2G4B, NEFL, SNX22, SMPD4, CRYAB, FHIP2A, NEFH, BRD8, AGER, FABP7, NOL7, TP53RK, ZC3H4, RDH16, SEMA7A, ZIC4, SPEG, PCDH17, PIGT, LRBA, RNLS, NEDD4L, PCOLCE, LSM8, SCN4B,
PRKAG2, RNF39, TECPR1, HLA-DRB5, CA8, PRL, COX6B2, AGFG2, MTTP, TOM1L2, ZCCHC3, ZNF146, CYS1, TEX14, HSD17B11, ARHGAP26, ATXN2, KLHL32, EPB41L4B, STX3

Gene list: Expression In Cerebellum Of 6 Mon Ataxin-2 KO Spinocerebellar Ataxia 2 Mice GSE55177
Study: GSE55177
